Organism: Homo sapiens
Source: Enrichr library LINCS L1000 Chem Pert
Set type: genes differentially expressed after treatment with a drug or compound
Resource: https://clue.io/

Up-regulated or higher (77):
- ABHD5 (abhydrolase domain containing 5, lysophosphatidic acid acyltransferase)
- COIL (coilin)
- EI24 (EI24 autophagy associated transmembrane protein)
- CRCT1 (cysteine rich C-terminal 1)
- CPA2 (carboxypeptidase A2)
- EDA (ectodysplasin A)
- APOE (apolipoprotein E)
- DKFZP434A062 (uncharacterized LOC26102)
- HLA-DRA (major histocompatibility complex, class II, DR alpha)
- KCNK5 (potassium two pore domain channel subfamily K member 5)
- PNLIPRP2 (pancreatic lipase related protein 2 (gene/pseudogene))
- MEAK7 (MTOR associated protein MEAK7)
- SMC1A (structural maintenance of chromosomes 1A)
- FBXO9 (F-box protein 9)
- CA4 (carbonic anhydrase 4)
- APMAP (adipocyte plasma membrane associated protein)
- NPM1 (nucleophosmin 1)
- ZNF813 (zinc finger protein 813)
- PTGES (prostaglandin E synthase)
- NOTCH1 (notch receptor 1)
- P4HA2 (prolyl 4-hydroxylase subunit alpha 2)
- COPS7B (COP9 signalosome subunit 7B)
- DCAF11 (DDB1 and CUL4 associated factor 11)
- RENBP (renin binding protein)
- FOXC2 (forkhead box C2)
- CD58 (CD58 molecule)
- CLIP1 (CAP-Gly domain containing linker protein 1)
- BCL7C (BAF chromatin remodeling complex subunit BCL7C)
- TAF1A (TATA-box binding protein associated factor, RNA polymerase I subunit A)
- SYNRG (synergin gamma)
- AKR1C2 (aldo-keto reductase family 1 member C2)
- CALCRL (calcitonin receptor like receptor)
- NOX4 (NADPH oxidase 4)
- TLCD3A (TLC domain containing 3A)
- PMPCA (peptidase, mitochondrial processing subunit alpha)
- APAF1 (apoptotic peptidase activating factor 1)
- CDKL3 (cyclin dependent kinase like 3)
- ENPP1 (ectonucleotide pyrophosphatase/phosphodiesterase 1)
- SERPINA6 (serpin family A member 6)
- HDAC6 (histone deacetylase 6)
- GNAI3 (G protein subunit alpha i3)
- CDC14B (cell division cycle 14B)
- CDK13 (cyclin dependent kinase 13)
- ATP6V0A1 (ATPase H+ transporting V0 subunit a1)
- PROM1 (prominin 1)
- AQP1 (aquaporin 1 (Colton blood group))
- CLEC4A (C-type lectin domain family 4 member A)
- NR2F6 (nuclear receptor subfamily 2 group F member 6)
- ITGA4 (integrin subunit alpha 4)
- GTF2H3 (general transcription factor IIH subunit 3)
- HEG1 (heart development protein with EGF like domains 1)
- RARB (retinoic acid receptor beta)
- CARTPT (CART prepropeptide)
- IL17RC (interleukin 17 receptor C)
- NEU2 (neuraminidase 2)
- HTR5A (5-hydroxytryptamine receptor 5A)
- ESR1 (estrogen receptor 1)
- COPS8 (COP9 signalosome subunit 8)
- CCND2 (cyclin D2)
- ATXN2L (ataxin 2 like)
- DNMT3L (DNA methyltransferase 3 like)
- TMEM230 (transmembrane protein 230)
- CARMIL1 (capping protein regulator and myosin 1 linker 1)
- HAUS5 (HAUS augmin like complex subunit 5)
- COX7C (cytochrome c oxidase subunit 7C)
- ODR4 (odr-4 GPCR localization factor homolog)
- ITGB3 (integrin subunit beta 3)
- KIF15 (kinesin family member 15)
- BBLN (bublin coiled coil protein)
- UCP3 (uncoupling protein 3)
- DECR2 (2,4-dienoyl-CoA reductase 2)
- CAPN10 (calpain 10)
- ST3GAL6 (ST3 beta-galactoside alpha-2,3-sialyltransferase 6)
- AURKA (aurora kinase A)
- ASGR2 (asialoglycoprotein receptor 2)
- IL22RA1 (interleukin 22 receptor subunit alpha 1)
- RSU1 (Ras suppressor protein 1)

Down-regulated or lower (44):
DDR1, NOS3, C2, LPGAT1, EPS8L1, NUSAP1, DEPDC5, EIF5A, IGF2R, HLTF, LRP10, NRAS, GATA3, CD84, COL8A2, HLF, ARF1, CENPM, PCM1, TIAM1, AKT1, AK2, ARID4B, ALDH6A1, CREBBP,
COPB2, AKR1C1, DPP6, MRPL19, ARHGAP15, ASMT, FHL2, BTBD7, GPR161, IFNA2, FBXO9, CCPG1, SCP2, BLZF1, EED, FIRRM, CLDN7, FAT1, RFX5

Gene set: CPC014 PC3 6H-hy-11006-10.0
